Silenced gene: TOB1
Species: Homo sapiens
Database: CM4AI KOLF21J CRISPRi Gene Perturbation Atlas, Harmonizome

Up-regulated genes (221):
A3GALT2, ADGRG3, AGR2, AIPL1, ALDH3B2, ALG8, ANGPTL5, ANKRD2, ANKRD62, APOD, AREG, ARHGAP36, ASB12, ATOH1, ATP13A5, ATXN7, AXDND1, AZIN2, BHMT, BMX, C10orf90, CA6, CABCOCO1, CARD6, CATSPERH,
CCDC125, CCIN, CCNO, CCR6, CD163, CD27, CD300A, CD5, CD52, CD58, CES4A, CFAP206, CFP, CHAT, CHCHD5, CHIT1, CILP, CLEC5A, CLK3, COL19A1, CPLX3, CRTAM, CRY2, CSTA, CTAGE9,
CXCL1, CXCL13, CXCL2, CYP4A22, CYP4F12, DCAF8L2, DIPK1C, DMP1, DNAJC14, DUOX2, DUSP29, ECD, EIF2S3B, EPHB3, ERAS, ERVW-1, ESAM, F2, FAM90A11, FBXL12, FGF6, FGFBP1, FRMPD1, GASK1B, GCM2,
GEM, GLIPR2, GNG8, GPBAR1, GPR50, GPR78, GRIA2, GZMM, HAUS3, HDAC7, HIVEP3, HSPA1L, HSPB6, HUS1B, IL17B, IL21R, IMPG2, ITGA10, ITPKA, KANK2, KCNH7, KLF1, KLHDC2, KLKB1, KLRK1,
LAT2, LIX1, LRRC10B, LST1, MAB21L2, MAGEB17, MAP1LC3B, MAP2, MBLAC1, METTL1, MKKS, MMP13, MRPS16, MS4A13, MS4A15, MYLK2, MYO7A, MYOM2, MYZAP, NEU4, NF1, NNMT, NOTCH2NLB, NOX4, NPIPA3,
NPIPA6, NR0B1, NTNG1, NTRK1, NXPH3, ODAPH, OR13G1, OR51I2, OR8D4, ORM2, OTOA, OTOF, OTOL1, OTOP2, P2RX1, PCDHB1, PCDHGA9, PCDHGC4, PCOLCE, PDILT, PDZRN4, PENK, PFN4, PLPP4, PNLIPRP2,
PPBP, PPP2R5D, PRR35, PRSS41, PSMC3, PTGDR2, RAD51D, RASGRP4, RD3, RGS13, RNF224, RPS13, RPS15A, RPS28, RRAD, RS1, RSPH10B, SCRN3, SELP, SETD4, SHISA2, SKAP2, SLC12A3, SLC22A13, SLC22A16,
SLC39A4, SLC5A7, SLC6A12, SLCO1C1, SLX1A, SOWAHB, SPAAR, SPANXC, SPATA31C2, SPDYE11, SPEGNB, SPMAP2, SPMAP2L, SPMIP10, SPMIP11, STAP1, SUSD1, SUSD2, SVIL, SYNGR4, TAS2R50, TBC1D10C, TCEA3, TCP11L1, TDRD9,
TEX38, TLR6, TMEM240, TMEM270, TMEM275, TMPRSS11F, TMPRSS7, TNFSF4, TP53I13, TPD52L3, TRIM15, USP9X, VCF2, VWA3B, VWA7, WDR74, WDR87, WSCD2, ZG16B, ZNF662, ZNF74
